Set: CPC004 HA1E 6H-forskolin-10.0
Species: Homo sapiens
Database: Enrichr library LINCS L1000 Chem Pert
Set type: genes differentially expressed after treatment with a drug or compound
Resource: https://clue.io/

Up-regulated or higher (70):
- AKAP13 (A-kinase anchoring protein 13)
- MAPRE3 (microtubule associated protein RP/EB family member 3)
- CCNC (cyclin C)
- NPM1 (nucleophosmin 1)
- ARID3B (AT-rich interaction domain 3B)
- AGK (acylglycerol kinase)
- MTMR7 (myotubularin related protein 7)
- ZNF821 (zinc finger protein 821)
- ZXDC (ZXD family zinc finger C)
- FZD9 (frizzled class receptor 9)
- DKFZP434A062 (uncharacterized LOC26102)
- IMPG1 (interphotoreceptor matrix proteoglycan 1)
- PSMF1 (proteasome inhibitor subunit 1)
- PCM1 (pericentriolar material 1)
- ATP2C1 (ATPase secretory pathway Ca2+ transporting 1)
- POU4F2 (POU class 4 homeobox 2)
- CHIC2 (cysteine rich hydrophobic domain 2)
- COX7B (cytochrome c oxidase subunit 7B)
- PSMD4 (proteasome 26S subunit ubiquitin receptor, non-ATPase 4)
- ZSCAN18 (zinc finger and SCAN domain containing 18)
- ZNF83 (zinc finger protein 83)
- ADRA1A (adrenoceptor alpha 1A)
- AURKA (aurora kinase A)
- NCR3 (natural cytotoxicity triggering receptor 3)
- CYTH1 (cytohesin 1)
- PMEPA1 (prostate transmembrane protein, androgen induced 1)
- PBX1 (PBX homeobox 1)
- OSGIN1 (oxidative stress induced growth inhibitor 1)
- APEH (acylaminoacyl-peptide hydrolase)
- DLGAP2 (DLG associated protein 2)
- NCR1 (natural cytotoxicity triggering receptor 1)
- LSR (lipolysis stimulated lipoprotein receptor)
- ARHGEF6 (Rac/Cdc42 guanine nucleotide exchange factor 6)
- PTBP2 (polypyrimidine tract binding protein 2)
- ANGPT2 (angiopoietin 2)
- ZNF862 (zinc finger protein 862)
- ECD (ecdysoneless cell cycle regulator)
- INTS9 (integrator complex subunit 9)
- ARF4 (ARF GTPase 4)
- EN1 (engrailed homeobox 1)
- ACOX1 (acyl-CoA oxidase 1)
- TP53BP1 (tumor protein p53 binding protein 1)
- TCP10L3 (t-complex 10 like 3 (pseudogene))
- CNOT8 (CCR4-NOT transcription complex subunit 8)
- ZWILCH (zwilch kinetochore protein)
- CCNA2 (cyclin A2)
- ASB8 (ankyrin repeat and SOCS box containing 8)
- CPM (carboxypeptidase M)
- FOXM1 (forkhead box M1)
- PPM1H (protein phosphatase, Mg2+/Mn2+ dependent 1H)
- POLR2I (RNA polymerase II subunit I)
- MAP2K2 (mitogen-activated protein kinase kinase 2)
- IPO9 (importin 9)
- ATP6V0A2 (ATPase H+ transporting V0 subunit a2)
- ZSCAN2 (zinc finger and SCAN domain containing 2)
- CAPN1 (calpain 1)
- CLCNKB (chloride voltage-gated channel Kb)
- ANK2 (ankyrin 2)
- ATP6V0A1 (ATPase H+ transporting V0 subunit a1)
- ARHGAP35 (Rho GTPase activating protein 35)
- ARHGAP33 (Rho GTPase activating protein 33)
- COX7A2 (cytochrome c oxidase subunit 7A2)
- RETREG2 (reticulophagy regulator family member 2)
- ITGB4 (integrin subunit beta 4)
- CTNNAL1 (catenin alpha like 1)
- FGFR2 (fibroblast growth factor receptor 2)
- ADD3 (adducin 3)
- APOE (apolipoprotein E)
- CALY (calcyon neuron specific vesicular protein)
- KCNK5 (potassium two pore domain channel subfamily K member 5)

Down-regulated or lower (59):
FAM162A, NOSIP, ALDH3A2, RUVBL1, AP1M2, ABCA5, HCN2, EZH2, CALM1, ADCY2, AICDA, E4F1, ATXN2L, CARMIL1, CLDN7, APOOL, CEP131, ALDH18A1, CCHCR1, BATF, FEZ2, CDC23, CALHM2, FGF5, NFIB,
IDH3B, CCL18, CHD7, AGL, AKR1C3, CCDC59, GGA1, SH3BP5, COIL, HKDC1, DSG2, SLC5A6, AOX1, RPL18, HSPG2, AAGAB, APBB2, COL10A1, CLN8, BMP1, HLA-DMA, ANP32E, NAXD, CAMK1G, PLXNA1,
BIN1, SOX11, LINC01565, SSTR3, ARHGAP11A, XBP1, ARID5B, ZNF768, ENSA
